Cadmium Chloride-66 mg/kg in Corn Oil-Rat-Kidney-5d
Rattus norvegicus, Enrichr library DrugMatrix

Set type: genes differentially expressed in rat or human cells and tissues after a compound
Resource: https://ntp.niehs.nih.gov/drugmatrix/

Up-regulated or higher (360):
Acaa1b, Acaa2, Acadvl, Acat1, Acp2, Acsl4, Acsm2, Acta2, Actl6a, Adi1, Auh, Ahcy, Aldh3a2, Ankrd10, Ankrd13c, Ankrd37, Anp32e, Anxa1, Apoe, Apoo, Arf4, Arl1, Arl6ip5, Atp1b1, Atp5f1a,
Atp5mc1, Atp5mf, Atp6v1f, Atp6v1h, B3galnt1, Babam2, Bbs2, Bckdhb, Bola1, Bri3, Brk1, Brox, Bsg, Bud31, Bzw2, C18h18orf32, C1galt1c1, C5h1orf174, C5h1orf210, Calb1, Calm2, Calml4, Cbr4, Ccl6, Cdc50a,
Cdh1, Cdhr5, Cdo1, Cfap20, Cggbp1, Chchd3, Chmp5, Chrac1, Churc1, Cib1, Clk4, Clns1a, Cltrn, Cmbl, Cmc1, Cnn3, Comt, Cope, Cops4, Coq3, Cox14, Cox5a, Cox7a2l, Cox7b, Cpa3,
Crb3, Creld2, Crym, Cstb, Ctla2a, Ctsf, Ctsh, Ctsl, Cubn, Cxcl11, Dab2ip, Dcn, Ddc, Decr1, Defb1, Dennd6a, Diaph1, Dnaja2, Dnajc15, Dnpep, Dpp7, Dus1l, Dusp11, Echdc2, Eef1b2,
Ehhadh, Eif2b4, Eif2s1, Eif2s2, Eif4a1, Eif4e, Eif5, Emc3, Enpep, Ephx2, Erlin1, Ezr, Fahd2a, Fam120a, Fam76a, Fbl, Fbxw5, Fcgrt, Fgf9, Fmc1, Fuca1, Fxyd2, G3bp2, Gbe1, Gchfr,
Ggh, Gk, Glul, Glyatl2, Gnmt, Gnpnat1, Gpx3, Grpel1, Gsta2, Gsta3, Gstp1, H1f0, Hdip1, Hexa, HIAT1, Hprt1, Hsd17b10, Hspa8, Hspe1, Hypk, Immt, Inmt, Ipo7, Isyna1, Itm2c,
Ivd, Jade1, Kdelr2, Kgd4, Khdc4, Khk, Kifc1, Krt7, Lamtor2, Ldhal1, Lgals3, Lias, Lmbrd1, LOC690109, Lrp2, Ltap1, Luc7l2, Lyz2, Macrod1, Mat2b, Mccc1, Mdh2, Med21, Memo1, Mgmt,
Mgp, Mgst1, Mier1, Mmp11, Mpc1, Mrpl15, Mrpl16, Mrpl18, Mrpl28, Mrpl32, Mrpl41, Mrpl53, Mrpl9, Mrps30, Mrps33, Mrps35, Mrps7, Msrb1, Mtarc2, Nae1, Nap1l4, Nat8f3, Naxd, Ncbp1, Ndufa5,
Ndufb10, Ndufb11, Ndufb5, Ndufb8, Ndufs2, Ndufv2, Nedd8, Nfe2l2, Nifk, Nme2, Npm1, Nubp1, Pccb, Pdcd2, Pdcd6ip, Pef1, Pfdn1, Pfdn5, Pgcka1, Pitpnb, Plbd2, Plpbp, Plrg1, Pmpca, Polr2g,
Pop5, Ppie, Ppp1cb, Prodh2, Psma2, Psma5, Psma6, Psmb10, Psmb3, Psmb4, Psmb7, Psmc2, Psmd12, Psmd5, Psmd6, Ptcd3, Purb, Rab24, Rab5if, Ran, Rbbp7, Rbis, Rbm39, Rbm8a, Rbp1,
Rexo2, RGD1563521, RGD1564906, RGD1565157, Rho, Rhoc, Rnaset2, Rnf128, Rnf7, Rnpc3, Rpl10, Rpl10a, Rpl12, Rpl23, Rpl32, Rpl35a, Rpl39, Rpl6, Rpp14, Rps10, Rps11, Rps15, Rps17, Rps19, Rps20,
Rps3a, Rps5, Rps6, Rps8, Rpsa, Rsl1d1, S100a16, S100a4, Sar1b, Sccpdh, Sdcbp, Sec11a, Sec23b, Selenof, Selenoh, Selenow, Serbp1, Sertad1, Skic8, Slc22a1, Slc25a4, Smagp, Snrnp27, Snrpb, Son,
Sox18, Sparcl1, Spp2, Sptlc1, Srsf11, Ssr2, St3gal6, Stmn1, Sub1, Taf11, Tagln, Tagln2, Tarbp2, Tbca, Tbce, Tfam, Tfrc, Tgoln2, Timm10, Timm13, Timm8a1, Tm9sf2, Tmed2, Tmed7, Tmem126a,
Tmem14c, Tmem223, Tmem252, Tmem256, Tmem9b, Tnfrsf12a, Tnfsf12, Tpd52l2, Trap1, Trir, Trpm7, Tsc22d3, Tspan12, Ttc1, Txn1, Txndc12, Tyrobp, Uba2, Ube2b, Ubl3, Unc50, Uqcc2, Uqcrc2, Uqcrh, Urod,
Use1, Uxt, Vegfa, Washc3, Wls, Xylb, Yipf5, Yrdc, Zc3h15-ps3, Zfand6

Down-regulated or lower (240):
Aadat, Abhd14a, Abhd14b, Abhd17c, Acox1, Acss2, Acy1, Adora3, Agxt2, Ak3, Akr1a1, Akr7a3, Aldh6a1, Amfr, Anpep, Apcs, Araf, Arid2, Aspa, Atp5f1d, Atp5mc2, Atp6ap2, Atp6v0e2, Atp6v1a, Bach1,
Banf1, Bkgd, Brd2, Btbd2, C13h1orf115, C1qbp, Calm3, Canx, Cbx6, Ccdc47, Cd63, Cdc42, Cdipt, Cfl1, Chd4, Chst10, Cisd1, Cisd3, Clp1, Cndp1, Cnpy3, Coa5, Col4a1, Cops9, Copz1,
Cpd, Cpq, Crat, Crtap, Ctbp1, Ctdsp1, Cth, Cux1-ps1, Cxxc5, Cyb5a, Cycs, Cyp2e1, Dao, Ddx6, Degs1, Dgkg, Dio1, Dmgdh, Dpp4, Dusp2, Dusp7, Eci3, Eif4g2, Esd, Espn,
Ethe1, Fbp1, Fbxw11, Fmo1, Folr1, Fth1, G6pc1, Gatm, Gclc, Gclm, Gdi2, Glmp, Glod5, Grn, Gstt3, Haao, Hacl1, Hadh, Hao2, Hipk1, Hmga2, Hnmt, Hoga1, Hpn, Hsbp1,
Iah1, Id2, Igfbp5, Igsf11, Kcna2, Kiaa1191, Lamp1, Lamtor1, LOC103690178, Lrpap1, Ltbp4, Maf, Mag, Map4k3, Mbd3, Mecom, Mgat3, Micos10, Mpp1, Mpst, Mrfap1, Mrps16, Mrps5, Mtpn, Myh9,
Ndel1, Ndrg1, Ndufaf8, Ndufs7, Nedd4, Nherf1, Nisch, Nit1, Nlgn2, Nptxr, Nr2f2, Nrep, Osgin1, Oxa1l, P4hb, Pabir1, Pacsin2, Pah, Pals1, Papss1, Pcbp1, Pck1, Pdk2, Pecr, Peli1,
Perp, Pgam1, Pgk1, Pgrmc1, Pkig, Plekha1, Plekhb2, Pllp, Popdc2, Ppm1a, Ppp1cc, Ppp2r1b, Prelid1, Prph, Prss8, Psma1, Psmd2, Ptgds, PTHR1, Pts, Pttg1ip, Pyroxd2, Rab11b, Ranbp1, Rap1gap,
Rbpms2, Rere, RGD1561181, Rin2, Rmnd5a, Rnf10, Rnf5, RT1-Da, Sae1, Sdhb, Sdhd, Selenop, Sert1, Sf3b2, Sgta, Slc16a1, Slc22a12, Slc22a18, Slc22a2, Slc22a5, Slc25a10, Slc25a3, Slc25a30, Slc27a2, Slc38a3,
Slc3a1, Slc4a4, Slc6a18, Slc7a7, Slco1a1, Smad5, Smpd1, Snw1, Snx3, Sod2, Sostdc1, Sparc, Sptbn1, Src, Srsf5, Stard7, Stmp1, Stradb, Sult1c2a, Sumo3, Sypl1, Tacr1, Taldo1, Tff3, Tgm2,
Thada, Tln1, Tmbim6, Tns1, Tomm22, Tpcn1, Tpm4, Tpt1, Tsc22d1, Txnip, Upb1, Vdac2, Wbp2, Wdr83os, Xpo1
